Organism: Homo sapiens
Source: Enrichr library LINCS L1000 Chem Pert
Set type: genes differentially expressed after treatment with a drug or compound
Resource: https://clue.io/

Up-regulated or higher (159):
DYNC1LI2, PATJ, PRPF18, CCHCR1, MAU2, ATXN10, CD44, TBC1D1, AVEN, CA4, WASHC3, IVD, INPP5B, EHD2, RETSAT, ARL4C, ANKRA2, EPHX2, HACL2, KLHL26, C1orf35, KLK3, SOS2, C11orf71, INVS,
BAHCC1, IDS, KDR, OGT, CACNB2, RNF34, HUNK, GNAS, KNL1, PTMA, GTF2E2, WFDC8, AFF1, CLU, SLC14A2, MPZL1, IGHM, DPT, LSM4, ZNF821, ITPK1, RAD50, DTX2, TMEM161A, SMC3,
TGM2, HLTF, TADA3, NFATC4, RREB1, DTNB, IDUA, APBA1, PADI3, CXCR5, SYNRG, ZNF355P, APOE, HOMER2, NPRL3, CPNE6, MAPRE3, BCL7C, DCAF11, NPAS2, HUS1, UBQLN2, ATP6V0A1, CARMIL1, ADCK2,
UBAP2L, NPAS1, MIA2, KRT4, DPYSL4, MAB21L1, ARIH1, HTR5A, LMX1B, ID4, HDAC6, HLF, MAB21L2, DMWD, TAF1A, MAP2K7, HEBP1, TCP10L, HSPG2, DYNLT3, DYRK2, LILRB3, ALG8, RRAGA, HNF4A,
GAPDH, SHTN1, SIGLEC8, CYP51A1, LMO4, IFT81, TLL2, ITM2B, BMP10, EPOR, AGER, LDB3, AAGAB, ATOSB, NR0B1, KCNQ2, PNP, IL12A, ENSA, PTPRJ, CHD8, IFNGR1, KIF18B, CCDC59, ADAMTS8,
OSBPL1A, DPF2, IFT122, SH3BP5, CEP76, NR0B2, KCND3, CEP68, LIMCH1, PNMA2, ATP5F1D, ITGB4, XBP1, USP19, CPOX, REEP4, INF2, DLEC1, IFNW1, ITGA2B, TAF6, NEU2, KLK13, SPICE1, NOX4,
PTPN21, PRCP, IDH3B, COX7C, CCND2, CPN2, CLDN15, HSPA1L, NPTN

Down-regulated or lower (149):
ABCC3, ABCD1, ACTL8, ADGRB3, ADO, AGBL2, AK2, ALDH9A1, ALDOA, ALMS1, ALPK3, AMBRA1, ANKRD12, AP3S2, APBB2, APPBP2, AQP5, ARMH3, ATF4, ATP2A3, ATP6V1D, ATXN7L1, B3GALT1, B3GAT1, B4GALT7,
BABAM2, BACH1, BFAR, BLMH, BMP6, BMPR1B, BNC2, BTBD7, CASKIN2, CASP10, CBS, CCDC144A, CCDC28A, CCDC33, CCDC40, CCNF, CCNH, CCR3, CD81, CD8B, CDC6, CDH6, CENPM, CHIC2, CHN2,
CISD1, CLEC1B, CLN3, CLN5, COL4A6, COPS8, CPEB3, CRB1, CRY2, CSGALNACT2, CSNK1G1, CTNND1, CYP4B1, DDR1, DDX54, DECR1, DMXL2, DNAI1, DOT1L, DR1, DTX3, DUSP1, EFCAB11, EGR1, EGR4,
EHD1, EIF1AX, ENPP2, EP300, EPAS1, EPB41L2, ERAP1, ESPL1, EWSR1, FAM13A, FERMT2, FGFR1, FMO2, FN1, FOXO1, FPR3, FUBP1, GABRA4, GABRP, GALE, GAPDH, GAR1, GARNL3, GATA3, GCAT,
GINS2, GLUD2, GNA11, GNAT1, GNPAT, GNPTAB, GPRASP3, GRM7, HDAC2, HESX1, HPRT1, IGFBP3, IL1B, IPO13, JMJD6, LAGE3, LYRM1, MBNL2, MNAT1, NCK2, NMT1, NPRL2, NR1I2, OPCML, OPHN1,
OXSM, PARP2, PCK2, PLS1, PPP1R17, PPP2R3C, PROS1, PSMA7, PSMB10, RNMT, SLC25A14, SQOR, STK25, TBC1D31, TFDP1, TMCO1, TNFRSF4, TPM1, TRIB1, USP14, VPS28, XPNPEP3, ZDHHC6, ZMIZ1

Gene set: CPC007 A549 24H-BRD-K84203638-10.0
